CPC006 HCT116 6H-tg101348-11.1
Homo sapiens, Enrichr library LINCS L1000 Chem Pert

Set type: genes differentially expressed after treatment with a drug or compound
Resource: https://clue.io/

Up-regulated or higher (120):
BBIP1 MAP2K2 GTF2H3 UBQLN2 NOP14-AS1 ADCY9 CD46 PPFIBP2 RAB3GAP2 IGFBP1 TRIM13 NCR3 NFIB CYP3A43 EPB41L1 DBH CNPPD1 BMP2K SLC27A3 ABI2 PIGF FOXF1 SHTN1 ODR4 BUB1
C2CD2L C2CD5 SLC2A6 PPIA NAXD MFNG AKR1C2 CTTN RASA1 ATOSB ASRGL1 GMDS AQP4 PEA15 CLEC10A GRID2 TAF1A SMC3 B9D2 CWH43 EDDM3B H2BC4 EI24 ZWILCH FZR1
KRT5 AUP1 SNCA ZXDB CBLB BHLHE40 ITGB5 APOC4 C1orf116 EPOR EWSR1 GRHPR RAD50 VWA7 ZWINT STX1A DICER1 OXSR1 ADH5 EZH2 MYO10 COL1A1 GM2A ANAPC5 MNAT1
FYN NOTCH1 CARD8 FAM174C FBXO21 CYBB RASGRP2 APRT NR0B1 P4HA2 ARHGAP33 NR0B2 IL22RA1 OSM OXA1L CMAS MYNN GPER1 SZRD1 ENTPD4 DLEC1 BTF3P11 NBR1 EN1 KIF5C
CDHR1 SND1-IT1 TLCD3A CYP2E1 DYRK2 CTRB2 C5 INKA2 CRISP1 LSM14A CLEC4A ZXDC FAM182B ASGR2 ITIH4 PKP3 ARMCX6 ARL2BP CCND2 CTNNA1

Down-regulated or lower (91):
ACTB, ACTL7A, AIMP2, ALDOB, AOX1, AP2S1, ARHGAP25, ARHGAP33, ARHGEF10, ARL3, ASIC2, ATP6V0E1, ATP6V1D, BACE2, BBIP1, BMP3, BSPRY, CACNA1I, CALHM2, CBS, CCL5, CD209, CD93, CISD1, CNDP2,
COASY, CRB1, CRISP3, CYP1A1, DDX3X, DMAC2L, DNAJC15, DRAM1, EHMT1, EP300, ERGIC3, EVA1B, FBXO5, FN1, FNBP1, FUT9, FZD7, GABRR2, GATA3, GNRHR, GPATCH1, GPR22, GRK2, GTF2E2, H2BC8,
H3C8, HBB, HCN2, HLA-DMA, IGHM, IKBKE, IPO7, KCNS3, KLHL21, LINC01565, LOC100508797, MACF1, MDN1, MTCL1, NALF2, NPAS2, NPC1, NR4A2, NRAS, PCM1, PLXNA1, PLXNB2, PSMD10, PTK2B, PTPRF,
RAB21, RFX5, RPL18, RUVBL1, SH3BP5, SHLD2, SKIC2, SMNDC1, TACC2, TAF6, TBC1D9, TIMM9, TOP2A, TSKU, YRDC, ZMIZ1
